Gene list: CPC009 HA1E 6H-BRD-K21773564-10.0
Species: Homo sapiens
Database: Enrichr library LINCS L1000 Chem Pert
Set type: genes differentially expressed after treatment with a drug or compound
Resource: https://clue.io/

Up-regulated or higher (115):
- AAK1 (AP2 associated kinase 1)
- ABCD3 (ATP binding cassette subfamily D member 3)
- ABHD2 (abhydrolase domain containing 2, acylglycerol lipase)
- ACO2 (aconitase 2)
- ADH5 (alcohol dehydrogenase 5 (class III), chi polypeptide)
- AGRN (agrin)
- ALDOB (aldolase, fructose-bisphosphate B)
- AMZ2 (archaelysin family metallopeptidase 2)
- ANP32A (acidic nuclear phosphoprotein 32 family member A)
- APEH (acylaminoacyl-peptide hydrolase)
- APOE (apolipoprotein E)
- ASRGL1 (asparaginase and isoaspartyl peptidase 1)
- ATXN1 (ataxin 1)
- ATXN10 (ataxin 10)
- BSPRY (B-box and SPRY domain containing)
- C5 (complement C5)
- CA4 (carbonic anhydrase 4)
- CCKAR (cholecystokinin A receptor)
- CCL25 (C-C motif chemokine ligand 25)
- CD40 (CD40 molecule)
- CDHR1 (cadherin related family member 1)
- CEP76 (centrosomal protein 76)
- CNOT3 (CCR4-NOT transcription complex subunit 3)
- CNOT8 (CCR4-NOT transcription complex subunit 8)
- COQ8A (coenzyme Q8A)
- CPA4 (carboxypeptidase A4)
- CTF1 (cardiotrophin 1)
- CUL9 (cullin 9)
- DCAF11 (DDB1 and CUL4 associated factor 11)
- DICER1 (dicer 1, ribonuclease III)
- DNTTIP2 (deoxynucleotidyltransferase terminal interacting protein 2)
- DPT (dermatopontin)
- DTL (denticleless E3 ubiquitin protein ligase adapter)
- DUOX2 (dual oxidase 2)
- DUSP11 (dual specificity phosphatase 11)
- EID1 (EP300 interacting inhibitor of differentiation 1)
- EIF4B (eukaryotic translation initiation factor 4B)
- EPS8 (EGFR pathway substrate 8, signaling adaptor)
- ERLIN1 (ER lipid raft associated 1)
- FAM149B1 (family with sequence similarity 149 member B1)
- FBXO9 (F-box protein 9)
- FOXC2 (forkhead box C2)
- FZD7 (frizzled class receptor 7)
- GABRP (gamma-aminobutyric acid type A receptor subunit pi)
- GAPDH (glyceraldehyde-3-phosphate dehydrogenase)
- GAR1 (GAR1 ribonucleoprotein)
- HDAC6 (histone deacetylase 6)
- HEMK1 (HemK methyltransferase 1, mitochondrial release factors N(5)-glutamine)
- HSD17B11 (hydroxysteroid 17-beta dehydrogenase 11)
- HSP90B1 (heat shock protein 90 beta family member 1)
- HSPH1 (heat shock protein family H (Hsp110) member 1)
- HTR3A (5-hydroxytryptamine receptor 3A)
- IFI44L (interferon induced protein 44 like)
- IGFBP1 (insulin like growth factor binding protein 1)
- IGHM (immunoglobulin heavy constant mu)
- IGLV6-57 (immunoglobulin lambda variable 6-57)
- IL27RA (interleukin 27 receptor subunit alpha)
- INVS (inversin)
- ISOC1 (isochorismatase domain containing 1)
- ITGB3 (integrin subunit beta 3)
- ITGB4 (integrin subunit beta 4)
- ITGB5 (integrin subunit beta 5)
- ITGBL1 (integrin subunit beta like 1)
- KCNMA1 (potassium calcium-activated channel subfamily M alpha 1)
- KDR (kinase insert domain receptor)
- KIF5C (kinesin family member 5C)
- LOXL1 (lysyl oxidase like 1)
- MELK (maternal embryonic leucine zipper kinase)
- MVB12B (multivesicular body subunit 12B)
- NPRL3 (NPR3 like, GATOR1 complex subunit)
- NR0B1 (nuclear receptor subfamily 0 group B member 1)
- NR0B2 (nuclear receptor subfamily 0 group B member 2)
- NR2F6 (nuclear receptor subfamily 2 group F member 6)
- PHC1 (polyhomeotic homolog 1)
- PHGDH (phosphoglycerate dehydrogenase)
- PMP22 (peripheral myelin protein 22)
- PMPCA (peptidase, mitochondrial processing subunit alpha)
- PNLIPRP2 (pancreatic lipase related protein 2 (gene/pseudogene))
- POLD4 (DNA polymerase delta 4, accessory subunit)
- PPP1CA (protein phosphatase 1 catalytic subunit alpha)
- PRY (PTPN13 like Y-linked)
- PTK2B (protein tyrosine kinase 2 beta)
- PTMA (prothymosin alpha)
- RBM15B (RNA binding motif protein 15B)
- RNF34 (ring finger protein 34)
- SIRT3 (sirtuin 3)
- SLC27A3 (solute carrier family 27 member 3)
- SMC1A (structural maintenance of chromosomes 1A)
- SMYD3 (SET and MYND domain containing 3)
- SNCA (synuclein alpha)
- SOS2 (SOS Ras/Rho guanine nucleotide exchange factor 2)
- SSTR3 (somatostatin receptor 3)
- ST3GAL6 (ST3 beta-galactoside alpha-2,3-sialyltransferase 6)
- SYNGR3 (synaptogyrin 3)
- TAF4 (TATA-box binding protein associated factor 4)
- TBC1D1 (TBC1 domain family member 1)
- TCF12 (transcription factor 12)
- TRIM13 (tripartite motif containing 13)
- UBE2C (ubiquitin conjugating enzyme E2 C)
- VWA7 (von Willebrand factor A domain containing 7)
- WASHC3 (WASH complex subunit 3)
- WWOX (WW domain containing oxidoreductase)
- XRCC4 (X-ray repair cross complementing 4)
- ZC3H7B (zinc finger CCCH-type containing 7B)
- ZNF329 (zinc finger protein 329)
- ZNF586 (zinc finger protein 586)
- ZNF787 (zinc finger protein 787)
- ZNF79 (zinc finger protein 79)
- ZNF839 (zinc finger protein 839)
- ZNHIT2 (zinc finger HIT-type containing 2)
- ZNHIT6 (zinc finger HIT-type containing 6)
- ZNRF4 (zinc and ring finger 4)
- ZP2 (zona pellucida glycoprotein 2)
- ZPBP (zona pellucida binding protein)
- ZRSR2 (zinc finger CCCH-type, RNA binding motif and serine/arginine rich 2)

Down-regulated or lower (47):
ACAA2 ADAM17 AKAP13 ANGPT2 AP1M2 ARHGAP4 ARID5B ASIC2 BABAM2 BAIAP2 CALCRL CALM1 CCDC92 CCL5 CDC14B CEP164 CHN2 COL4A1 CYP3A43 DDX3X DOCK5 DPY19L2P2 EHMT1 ENPP1 FCGR2C
FPGS GMFB GPRASP3 HLA-DMA HLTF KNOP1 LDB3 LPGAT1 MAPKAPK2 NOP14-AS1 PPIB PPIL2 PPP1R17 PTPN1 RBM6 RECK TMEM106C TMEM230 ZNF10 ZNF821 ZNF83 ZNF91
